Organism: Homo sapiens
Source: Harmonizome dataset LINCS L1000 CMAP CRISPR Knockout Consensus Signatures
Set type: gene perturbation
Association: gene-gene associations by differential expression of gene A following perturbation of gene B
Measurement: gene expression by L1000 assay

Increased expression (250):
LGALS3BP, CSGALNACT1, HSPB1, IFITM1, MGP, FBXO11, SIRT3, IFIT1, CDH2, IFI44, IFI44L, ZBTB18, NUDT9, MX1, HERC6, TNNC1, ERAP2, CFI, ISG15, ALDH7A1, ACTA1, PLP1, CRYAB, IFITM2, AUTS2,
ADD3, FABP1, PMEPA1, PSMB8, SLC16A4, ELN, ID3, NME4, PAN2, S100B, ID4, ACAT2, MAL, QPRT, SMS, NLGN4X, TRIM22, SELENBP1, DES, NPY, ATP8A1, ZIC1, TSPAN7, LAMP3, ACTC1,
BST2, CCN2, PLAAT4, LYPD1, SCGB1A1, RXYLT1, ACAT1, TTN, SPOCK2, TMT1A, MLF1, GAP43, MSRB2, CYBA, JPT1, KLHL41, STC1, MAGED1, DCXR, EIF1AY, PENK, ABCC4, ABAT, SLN, TAC1,
UBE2L6, EBAG9, TSPAN8, FAM111A, IFI35, CTSK, OAS1, PCP4, MYOT, STAT1, CTSZ, ID1, SLC4A4, FABP7, NDRG1, SERPINB8, CHKB, IL2RG, PTGS2, DOK5, ACKR1, NIPSNAP2, NBL1, BTN3A2, TMEM47,
MPPED2, PKM, HERC5, CD74, LIPT1, PLK1, WWTR1, TCTA, SULT1A2, RARRES1, IGFBP4, AP1S2, ADAM10, WFDC2, APOBEC3G, SULT1A1, CKM, DAPK1, TUBB2B, PSME1, LEF1, ITM2C, HMGB2, ACOX2, BGN,
REEP5, SPARC, ENO2, SF3A2, HMGB1, CCL20, CSRP2, GPX3, CCNI, DNAJB6, GPX7, SATB2, GGH, DIRAS3, PAQR3, IGFBP5, PKIA, LBH, TMEM38B, BTN3A1, TNNC2, MYL2, GPA33, SELENOW, UCP2,
FXYD5, TMEM135, XAF1, FOXG1, PIGP, ME2, PIMREG, PSMB9, RPS4Y1, CRABP1, HLA-DPA1, FAM171A1, MYL1, PLEKHB1, SUMO3, FKBP3, ING3, CYP1A1, DDX60, YWHAE, FLRT3, TBCD, ARHGEF6, ST6GAL1, RCBTB2,
UST, COL9A3, ATP1A2, RNPS1, SERPINE2, BAG2, PLSCR1, BIN1, MYOZ2, SH3BGR, MDK, CCT6A, NDUFS8, CRISPLD2, NDRG3, ADGRG2, NOTCH3, ANKRD13C-DT, TPI1, SNX24, MTIF2, LTBP2, MET, CSRP3, PITX2,
ALDH3B1, L1TD1, TRMT5, ZDHHC4, LPXN, TGFBI, ENO3, CEBPA, KIF2C, MED1, CRIPT, PON2, MRPL23, HSD17B12, GMDS, COQ2, RPS6KC1, LRRC17, LPAR6, AK1, TMEM87A, B4GALT6, STAG3L4, GPM6A, HBEGF,
BTN3A3, KDM5D, GATD3, CARMIL1, THAP9-AS1, C1GALT1, STEAP1, FOSL2, GIN1, TPM3, GARRE1, CFB, HACD1, POT1, NREP, H1-10, PIPOX, SMYD2, SIRT5, MAP1B, HMMR, TMEM242, NEFM, IFIT3, MYL6B

Decreased expression (248):
MAP7, DNAJA3, HOPX, SCGB1D2, SCGB2A2, CA2, GJA1, TACSTD2, PERP, COL4A5, TXLNA, AMIGO2, HPGD, PPL, ESR1, SCGB2A1, FABP4, PDGFRA, DCN, SPINK2, CD36, AZGP1, RAB25, ADO, ABLIM1,
AHNAK2, BASP1, SERPINA1, SGK1, NCOA3, HOXB2, SNAI2, RGCC, PLA2G4A, PLEKHM1, VNN1, CALML3, CD52, KLK10, BLNK, MME, SERPINB5, NNMT, S100A8, SLC38A1, ADM, ADH1B, HOXB6, KRT23, IL1RN,
IL20RA, IER5, CHST15, FAM3C, GAL, COL10A1, NEAT1, HBB, SEC14L1, ACKR3, NPIPB3, MFAP5, CXCL14, GNAS, DUSP5, RPL10, ZDHHC11, COL4A6, DAB2, GUCY1A1, TMEM158, GLA, ASPN, FCER1A, EIF2S3,
CLU, MLPH, ZNF395, KANK1, GUSBP3, CD40, CIAO3, FSD1, HBD, AADAC, TOX3, HMGCS2, DPP4, PAPSS2, RUNX1, TLE4, OSBPL10, TMEM165, TGFBR3, MICAL2, CRISP3, EHF, COL5A2, MREG, TFAP2C,
PHACTR2, PLPP2, KRT14, CSF2RB, TCF4, FMO1, STAT3, SLC38A2, QPCT, PLXNC1, CALML5, PLAGL1, PGRMC2, BRCA1, TENT4A, SLCO4A1, AHCYL1, RIN2, MMP1, PRG2, MITF, APOD, TUFT1, MEIS1, CILP,
MMP9, SCUBE2, NR2F1, EGR2, REXO2, FADS3, GABRP, CYB5R2, KLK7, PTGER3, TBC1D9, CX3CR1, VTCN1, ZNF91, SOWAHC, WEE1, MNDA, S100A12, CSTA, ITGAM, CCND2, WWC1, PTGIS, FILIP1L, PLAAT3,
TRIM29, ZNF264, MCL1, ADAMTS5, MEIS2, COG7, KLF11, PELI1, CD83, OSR2, CD84, SEPHS2, NT5E, CHI3L1, ECHDC3, ABCF1, ETS1, ARHGEF4, SDC1, GADD45A, LPAR1, ELAPOR1, WSB1, SPINT1, HSD17B2,
BTG2, MYO6, MTCL1, DDX21, CELSR1, MAPK6, LITAF, SPON2, F5, CPA3, NXN, WASHC4, G0S2, NFATC3, SLC39A8, RASGRP3, CEACAM1, COL15A1, SMPDL3A, KLK5, TMEM63A, TM4SF4, SH3BGRL, KPNA6, PLXNB1,
ENPP2, C1orf216, PIP, CELF1, PLA2G7, ECM2, ENTPD1, ORC1, PCSK6, SLC20A1, CST1, WLS, CTSL, LOXL1, KRT17, KLK8, MAP3K5, CD53, HMOX1, ALDH3A2, S100A9, AHNAK, MARK1, PPFIBP2, BTBD3,
KRT8, ARNT2, SLC2A6, PRKACB, MYRF, MEX3D, KRT7, PLXNA1, SPRED2, EIF5A, CALB2, SPOCK1, RFTN1, CTTN, PIK3C2B, FBLN2, SLC31A2, SHC1, BCAS4, TNS3, ARHGAP29, CD22, MAOB

Gene list: CEBPB
CCAAT/enhancer binding protein (C/EBP), beta. This intronless gene encodes a transcription factor that contains a basic leucine zipper (bZIP) domain. The encoded protein functions as a homodimer but can also form heterodimers with CCAAT/enhancer-binding proteins alpha, delta, and gamma. Activity of this protein is important in the regulation of genes involved in immune and inflammatory responses, among other processes. The use of alternative in-frame AUG start codons results in multiple protein isoforms, each with distinct biological functions. [provided by RefSeq, Oct 2013] (NCBI Entrez Gene Database, 1051)
Link: https://ncbi.nlm.nih.gov/gene/1051
